# CB-73-MJ69_0.01uM

Organism: Homo sapiens
Source: Harmonizome dataset NIBR DRUG-seq U2OS MoA Box Gene Expression Profiles
Set type: drug perturbation
Association: gene-drug perturbation associations by differential expression of gene following drug perturbation
Measurement: gene expression by RNA-seq

Dose=0.01uM, AC1LA18U, HIF prolyl hydroxylase-1 inhibitor targeting P4HA1, P4HB, P4HA2, EGLN1, P4HA3 (Novartis, 459803)

Increased expression (4):
PDIA4, SERP1, CDC20, NT5DC2

Link: https://pubchem.ncbi.nlm.nih.gov/compound/459803
